Gene list: MCF7 MC1568 1ΜM 24H
Species: Homo sapiens
Database: Enrichr library Sciplex Drug Perturbation Signatures 2025
Set type: genes differentially expressed after treatment with a drug or compound
Resource: https://jaspar.elixir.no/

Up-regulated or higher (498):
UXS1, PRLR, TKT, SFXN2, IL13RA1, PAXBP1, ABTB2, CBX1, STIL, ZSWIM5, EIF3E, RPL22, SLC35D1, STAM2, PTPRK, LDLRAD4, TIMP1, YME1L1, HSP90AA1, VPS53, PDZRN3, CBR4, PPP2R1A, SPNS1, GFRA1,
RARA, SPAG1, CNOT1, PTPN3, DMWD, BUD23, THBS1, MTSS1, FOXP1, WASL, OSBP2, CNNM2, PTPRA, TTC3, RNF24, DDX24, TMEM150C, AK7, PDCD6IP, PRICKLE2, EEF1D, GAS2L3, MYL6, DNTTIP2, DST,
CEP192, SCMH1, TULP4, PSMB7, ATP9B, GNAI2, P4HB, DDB2, CHD4, RAB11A, BLTP2, SOS2, SLC39A6, WWP1, ICA1, IGSF1, NR1H2, RYBP, RALGPS1, HRNR, EIF3I, TMEM59, BCL2, LAGE3, ZNRF3,
ZFC3H1, RPS5, FAM193A, DCAF5, SCAMP1, NINL, BRF1, USP1, PRRC2C, TXNDC12, AHCYL2, ERBB3, STARD10, ARMC1, HEXA, RPL13A, UBR4, CNOT4, MYO1E, USP53, ASPM, DNAJB6, RASSF8, ERBB4, AGPAT3,
MAGI3, NPC2, SSR1, LY6E, SLC9A7, UBE2R2, CHD9, SHANK2, SLC7A6, SPIRE1, PPP4R3A, S100A13, SLC38A10, DIAPH2, KIDINS220, MYO9A, CNOT6, LSM4, MRPS11, MSI2, NOXA1, RB1, CAPN1, PIGM, STARD7,
LARGE1, RET, SQLE, PI4KB, GIPC1, DHTKD1, MCCC2, USP24, ZDHHC14, RAB31, CENPF, ZCCHC7, COPZ1, PSMD1, LPP, HECW2, TTC28, SMIM14, TLK1, CHST15, CLASP1, CYP20A1, RGS6, CLTC, RPS6KB1,
RPL7, FBXW5, RPSA, TAC4, ZNF75A, CAPN8, KLHL36, ERMP1, BBLN, DNMBP, IP6K2, ZDHHC17, RPLP1, SAMD12, RALGAPA2, TXN2, ADGRG6, LAPTM4B, INSIG1, RPS3, WNK1, DNAJC13, ERI3, ZNF217, EIF2AK1,
RAB11FIP1, PDLIM5, PSMB5, ABCA3, NEMF, WDR70, TUBD1, HSPA8, ZBTB4, URM1, CFH, CDV3, OTUD7B, MARK3, RBMX, PSMA1, ITPRID2, SGMS1, PPL, STRN3, OSBP, CHCHD2, TMEM144, ERGIC1, GCLC,
POGZ, APOD, CCND1, RAD51C, USP3, GOLM2, BASP1, LGALS3, RNF213, SGCG, ERC1, TRERF1, AHNAK, RPS21, PPDPF, GALNT6, APPBP2, ACBD3, NOL10, SLC25A2, EFTUD2, ATG7, AFF1, PREX1, GLI3,
TOP6BL, CLSTN2, ATP5F1C, OSBPL8, LRP1B, AMZ1, MAP2K5, TMEM64, LOC112694756, LTBP1, SUSD6, MYO5C, CAPNS1, SPTSSB, IKBKB, AUP1, NRF1, HLTF, COX4I1, CEP20, SPTLC2, SLC1A5, DHCR7, RPL8, LOC102724023,
INF2, VIRMA, UBE2V2, YWHAB, PLEC, TALDO1, LAMP2, GAN, NDUFB11, C2CD3, H1-10, SPDEF, CD151, PPP1R15B, CUX1, DCTN1, CST3, PRSS23, RAB7A, GSK3B, ARHGAP5, ACTR2, TMEM127, ACSF2, RBCK1,
RPL27, TOM1L2, PCYOX1, KIAA0232, ERGIC3, INPP4B, NR2C2, PATJ, ARL15, CLIP1, SEPTIN9, VPS13C, ARPC5, OSBPL11, PKM, NFATC3, MGRN1, CENPB, PACS1, ARHGAP24, HSPB1, ENDOV, RAPH1, LIMS1, EPCAM,
S100A11, PTPN14, PGR, CALM2, FRMD5, NT5DC1, RALGAPA1, ANXA2, ANKRD16, RHPN2, ZDHHC9, ELAPOR1, MDM2, NRG3, SS18, PTTG1IP, IGF1R, HERC2, SULF2, NAA50, THRAP3, TXNDC16, PPIB, RPL3, IST1,
VKORC1L1, PHTF1, PPM1D, HM13, SLC25A17, PLEKHB2, MPP2, KRT19, SNF8, PPP1R21, RSL1D1, DENND1A, EP300, OGDH, NEDD8, IFT88, RERE, MACROD2, CLCN7, YTHDF1, UBL4A, CYRIB, CSDE1, LRBA, SELENOT,
MAST4, GRINA, RPL19, COPS4, RPL4, ARMC9, ALCAM, RPS17, MGAT4A, DOP1B, TMCC1, MRTFB, UNC13B, TMED3, GPRC5A, CTNNB1, NEBL, CASK, RRBP1, PRAG1, CTNNA3, RAD17, VPS45, POLDIP3, CTSD,
CORO1B, ELF3, MIA3, CPA6, CS, TANC2, NAV1, TRIQK, TBC1D9B, GRN, MDH2, NPTN, TRPM7, RDX, ZNF609, CAMK2G, ATP6V0B, SESN2, KRT8, RAD23B, PLIN3, ARHGAP35, UBE2I, ANK3, CA8,
PLEKHG3, NHS, MBOAT7, RABEP2, COPA, ZNF791, CERS4, SEZ6L2, RPL37A, PHYKPL, N4BP2L2, PLCB1, CTBP2, PGCKA1, HNRNPUL1, RPL10A, UVRAG, PTK2, KLHL8, SH3YL1, SERF2, LYPLA1, GNB1, FUS, ABCA5,
LRRFIP1, AUTS2, PAN3, NCAPG, PRXL2A, ATXN2, PPP3CA, CALCR, ENTPD6, SEMA4B, H2BC8, ANKRD26, SPPL3, HACD2, COMT, MYL12B, TTC17, ARL8B, GLRA3, FOXO3, KRTAP11-1, ABAT, TSC2, RPS2, KDELR2,
TMEM65, PSMC2, TMEM164, GART, NBPF19, POLL, RPS10, ABL1, EEF1A2, LMBR1, NUCB1, ZNF236, UBA1, ZFYVE26, FBXO7, PLXDC2, PMS1, PFDN5, CERS6, ATF7IP2, ATXN7L3B, CKAP4, ABCC3, MLF2, MAP3K1,
PISD, CAND1, CRADD, PSMD5, PCBP2, MMP24OS, DDX27, NTN1, ZNF318, TRAPPC6A, RPRD1A, HIVEP2, MIB1, MALRD1, RANBP2, UNKL, NOS1AP, COL5A1, DNPEP, EPC1, USP15, CLDN4, D2HGDH

Down-regulated or lower (499):
TBL1XR1, LGALS3BP, ASAP1, GLO1, CELF1, ZNF518A, CAPZB, FBXL20, DDX6, SFPQ, CREB1, PLXNA4, HNRNPU, CTCF, POLE, RPS15, RALY, OSBPL10, TRRAP, OAZ1, RBBP7, FAM120B, MREG, TMEM120B, RPL28,
STRBP, NAALADL2, ADGRV1, ARID4A, GNAQ, EXT1, PPP1CA, CARMIL1, HMCN1, SLC7A2, NDUFB9, EPHA4, DSTYK, NCS1, MIDEAS, TNKS2, IQANK1, ABHD2, EIF2S1, MAP7, NECAB1, NHSL1, TRIM37, GPATCH8, CFDP1,
BCAS2, ANKLE2, APRT, CLIC4, USP43, SNRPD2, SEMA3C, MTDH, MED13, FOXK1, AREG, KIAA1958, CREBBP, NUCKS1, TLK2, TTC19, GNGT1, SVIL, TMPO, WDFY3, DGKE, RIGI, NDUFS8, CHKA, TIMELESS,
RMND1, ESYT2, SBNO1, CMIP, UBE2G2, RNASE1, GTF2IRD1, SYTL2, NF1, ACAP2, SON, SUCLG2, RPL35A, SDK1, LNPEP, AFAP1, DCAF10, GID8, SRPK1, ABI2, ATP11A, HMGB2, PCMT1, RBBP4, SMURF1,
TJP1, MCM3AP, TRIM27, TMEM160, NDUFS1, ACTN4, ZCCHC17, ANO10, FBXO11, MSH2, GDI2, RBM6, TLE1, RAD51B, GAPDH, YLPM1, HDGF, PRKAR1B, ATP2C1, DHX9, THSD4, ACTG1, IDH2, RBL2, BPTF,
IFI27, RPL37, PRC1, BAZ1A, NCAPG2, ATAD2, RNASE12, SIDT1, CNKSR3, SIL1, KCTD3, ZNF638, EMCN, TOP1, NUMA1, PHACTR2, KMT2C, KMT5B, WAC, ASXL2, ANKFY1, UBTF, RNF19A, DSCAM, USP11,
VPS72, SSR2, KYNU, PARD6B, PRKCA, PTGES2, UBAC2, UBN2, DDX56, ROCK1, HNRNPA1, DIAPH3, PPP2R2A, MGA, EZH2, IFITM3, PRKDC, SSBP2, GOLGA2, FAM20B, TOGARAM1, DAPK3, TBC1D9, SRRM1, ISG15,
NCAM2, JARID2, ENO1, PTPRG, FBXL17, IMMP2L, SMC4, KIF13A, RPL6, SPRED2, PTPN12, EZR, EMC3, CENPP, EIF3D, GCN1, SUMF1, VSIG10, XRCC6, IGFBP5, TPT1, CCDC47, NCOA2, SRGAP1, MCM4,
SLC38A1, CHURC1, TNPO1, BMPR2, TRAPPC8, YEATS2, RAPGEF1, UBC, XPO5, TIMP3, THOC2, TCF7L2, SEC61A1, MBD4, UBXN4, PRKAR2A, EMP2, ZMYND8, WASHC5, ARPC2, GNA14, STRN, EXOC6B, RPRD2, TOPBP1,
APBB2, DHX40, AP1G1, TMEM178B, PRPF3, SUPT16H, BCLAF1, TBL1X, PDIA6, VDAC2, SRRM2, NCOA1, ANKRD28, USP37, PNPT1, NRDC, RBPMS, PRKCE, SPOPL, PKP4, KNTC1, PPM1B, NHERF1, EDC3, PTPN1,
ARIH1, TASOR2, PDS5A, GFPT1, PAFAH1B1, THADA, MAP3K2, MGMT, ABR, GPATCH2, NCKAP5, MACC1, BLTP3B, SNX24, SIN3A, SREBF1, SLC29A2, CLPX, TBC1D5, SETD5, SOD2, DLG1, PHIP, ANP32B, TIAM1,
EPS15L1, PRRT3, USP14, H3-3B, NXNL2, NFATC2, EVI5, PDIA4, KRT18, LCOR, COX6C, ATXN1, RTN4RL1, RALGDS, GPHN, FREM2, TPD52L2, RPS6, EEIG1, FAM168A, BSG, CELSR1, ANKRD17, ZFAND3, RFWD3,
RMND5B, MACF1, SND1, ASH1L, ARID1B, BRIP1, G3BP1, AKAP11, AMBRA1, LRIG1, U2SURP, TYW1B, PHTF2, DDX46, MYO6, DYNC1H1, GOLGB1, PARD3, GRB2, PCNT, FARP2, KMT2A, LIN52, SLC20A2, E2F3,
HIP1, GTF3C1, EXTL3, EML4, RBM14-RBM4, IRS1, FGF12, IPO7, ATP2B1, TXNIP, POLR2A, TAF7, NDC1, SNTB2, RNF13, ECE1, ADARB1, PAWR, PUM2, SLC25A21, BCAS4, H2AJ, HNRNPK, ATP5MJ, NRBP1,
MDN1, PRDM6, RNF168, CHLSN, TENM3, NFIB, CCSER1, VCL, SMURF2, PSMC1, FAF1, MIS18BP1, RAB10, TMPRSS4, FANCD2, LLGL2, NHP2, WDFY2, POTEF, PRIM2, GSE1, FAM222B, MAD1L1, ANKS1A, ECPAS,
ZFHX3, CDYL, DTNBP1, GRHL2, IFI6, STAG2, SLC44A1, SAMD1, HSPD1, TAOK3, RBM10, TENT2, SLMAP, DNMT1, SPSB1, RSF1, RUFY2, NSMCE2, PEX14, YAP1, TRIP11, TAF15, SRPK2, DCTN4, TRIR,
ST8SIA6, BTRC, TGFB2, HS3ST3A1, TNPO2, CPE, KMT2E, SPAG9, PPM1G, MAVS, RBM25, SIPA1L1, USP32, AGO3, CCDC170, CLDN3, ARHGDIA, ADAMTS19, SMG6, ASCC1, KAT6B, SUPT5H, SENP6, SHISA9, FGF13,
NOP58, PIEZO1, SKA2, CSE1L, FANCA, JPT1, TECPR1, ENOSF1, HACD3, ARRDC1, MYBL2, DYNLL2, NPAS3, SNX8, EXOC4, INTS2, OGA, RBM39, VARS1, RRN3, SYTL4, DGKH, GATA3, AP3B1, BCAP29,
RTF2, ATP2A3, R3HDM2, STC2, LDLR, ANKRD11, RAB3IP, DHCR24, BBS9, SCAF11, USP34, SCAMP3, JMJD1C, SETX, ESR1, TNRC18, RAB6A, RUNX1, SNX29, ENAH, PRKAG1, NECTIN2, ATP8B1, EPB41L5, TAF4,
MAN1A2, TCF12, VAPB, H2AC6, BRD4, FARP1, FBXO34, FBXW2, PMEPA1, FANCC, ATXN7, GABPB1, TPM4, TTLL10, BMPR1A, BCAS3, NT5C3A, SETBP1, LITAF, FBXL18, KDM2A, WWOX, COA1, RPS18
